# Econazole_NCI-H1792

Organism: Homo sapiens
Source: Harmonizome dataset Tahoe Therapeutics Tahoe 100M Perturbation Atlas
Set type: drug perturbation
Association: gene-drug perturbation associations by differential expression of gene following drug perturbation
Measurement: gene expression by RNA-seq

Econazole perturbation in NCI-H1792 cell line (Tahoe Therapeutics)

Increased expression (100):
- AKAP12 (A-kinase anchoring protein 12)
- HSP90B1 (heat shock protein 90 beta family member 1)
- IGFBP3 (insulin like growth factor binding protein 3)
- UBR5 (ubiquitin protein ligase E3 component n-recognin 5)
- FN1 (fibronectin 1)
- TRIO (trio Rho guanine nucleotide exchange factor)
- FAM13A (family with sequence similarity 13 member A)
- MEF2A (myocyte enhancer factor 2A)
- GRB10 (growth factor receptor bound protein 10)
- KDM3A (lysine demethylase 3A)
- TANC2 (tetratricopeptide repeat, ankyrin repeat and coiled-coil containing 2)
- ANKRD28 (ankyrin repeat domain 28)
- HMGA2 (high mobility group AT-hook 2)
- ERRFI1 (ERBB receptor feedback inhibitor 1)
- HIPK2 (homeodomain interacting protein kinase 2)
- RBPJ (recombination signal binding protein for immunoglobulin kappa J region)
- LOX (lysyl oxidase)
- IRAK3 (interleukin 1 receptor associated kinase 3)
- ITPR1 (inositol 1,4,5-trisphosphate receptor type 1)
- SDK1 (sidekick cell adhesion molecule 1)
- RAB1A (RAB1A, member RAS oncogene family)
- FHIP1A (FHF complex subunit HOOK interacting protein 1A)
- FLNB (filamin B)
- ZEB2 (zinc finger E-box binding homeobox 2)
- ABCA1 (ATP binding cassette subfamily A member 1)
- ELL2 (elongation factor for RNA polymerase II 2)
- PDE4D (phosphodiesterase 4D)
- RUNX2 (RUNX family transcription factor 2)
- SOD2 (superoxide dismutase 2)
- HELZ (helicase with zinc finger)
- NPAS2 (neuronal PAS domain protein 2)
- TMTC1 (transmembrane O-mannosyltransferase targeting cadherins 1)
- COPA (coat protein complex I subunit alpha)
- WAC (WW domain containing adaptor with coiled-coil)
- PIAS2 (protein inhibitor of activated STAT 2)
- SPAG9 (sperm associated antigen 9)
- CD55 (CD55 molecule (Cromer blood group))
- PDLIM5 (PDZ and LIM domain 5)
- NGLY1 (N-glycanase 1)
- HSPA5 (heat shock protein family A (Hsp70) member 5)
- CD109 (CD109 molecule)
- RAB8B (RAB8B, member RAS oncogene family)
- FKBP5 (FKBP prolyl isomerase 5)
- ESYT2 (extended synaptotagmin 2)
- SETD5 (SET domain containing 5)
- SEC31A (SEC31 homolog A, COPII component)
- NRCAM (neuronal cell adhesion molecule)
- LDHA (lactate dehydrogenase A)
- GPC6 (glypican 6)
- PHF21A (PHD finger protein 21A)
- OGA (O-GlcNAcase)
- JARID2 (jumonji and AT-rich interaction domain containing 2)
- PID1 (phosphotyrosine interaction domain containing 1)
- SLC44A1 (solute carrier family 44 member 1)
- ATP13A3 (ATPase 13A3)
- PIK3C2A (phosphatidylinositol-4-phosphate 3-kinase catalytic subunit type 2 alpha)
- AGAP1 (ArfGAP with GTPase domain, ankyrin repeat and PH domain 1)
- PDK3 (pyruvate dehydrogenase kinase 3)
- DNER (delta/notch like EGF repeat containing)
- RBM39 (RNA binding motif protein 39)
- RERE (arginine-glutamic acid dipeptide repeats)
- ZMYND8 (zinc finger MYND-type containing 8)
- ARIH1 (ariadne RBR E3 ubiquitin protein ligase 1)
- SUCO (SUN domain containing ossification factor)
- NEDD4L (NEDD4 like E3 ubiquitin protein ligase)
- MYO1B (myosin IB)
- ERO1A (endoplasmic reticulum oxidoreductase 1 alpha)
- MORF4L2 (mortality factor 4 like 2)
- SRP54 (signal recognition particle 54)
- RICTOR (RPTOR independent companion of MTOR complex 2)
- GOLGA4 (golgin A4)
- QKI (QKI, KH domain containing RNA binding)
- PTPRJ (protein tyrosine phosphatase receptor type J)
- HERC3 (HECT and RLD domain containing E3 ubiquitin protein ligase 3)
- KMT2C (lysine methyltransferase 2C)
- SCD (stearoyl-CoA desaturase)
- FNDC3B (fibronectin type III domain containing 3B)
- DYRK1A (dual specificity tyrosine phosphorylation regulated kinase 1A)
- PLOD2 (procollagen-lysine,2-oxoglutarate 5-dioxygenase 2)
- USP3 (ubiquitin specific peptidase 3)
- DIP2C (DIP2 acetate--CoA ligase C (putative))
- CDC73 (cell division cycle 73)
- UBE2H (ubiquitin conjugating enzyme E2 H)
- MMAB (metabolism of cobalamin associated B)
- EPS8 (EGFR pathway substrate 8, signaling adaptor)
- RFX2 (regulatory factor X2)
- BIRC6 (baculoviral IAP repeat containing 6)
- ANKRD11 (ankyrin repeat domain 11)
- ITCH (itchy E3 ubiquitin protein ligase)
- OXSR1 (oxidative stress responsive kinase 1)
- PFKFB4 (6-phosphofructo-2-kinase/fructose-2,6-biphosphatase 4)
- ABL2 (ABL proto-oncogene 2, non-receptor tyrosine kinase)
- RAB27A (RAB27A, member RAS oncogene family)
- PTTG1IP (PTTG1 interacting protein)
- KDM2A (lysine demethylase 2A)
- NFATC2 (nuclear factor of activated T cells 2)
- MBNL1 (muscleblind like splicing regulator 1)
- NAMPT (nicotinamide phosphoribosyltransferase)
- MAP3K2 (mitogen-activated protein kinase kinase kinase 2)
- TLR2 (toll like receptor 2)

Decreased expression (100):
- GAPDH (glyceraldehyde-3-phosphate dehydrogenase)
- VIM (vimentin)
- TMSB10 (thymosin beta 10)
- FTL (ferritin light chain)
- MT2A (metallothionein 2A)
- CD44 (CD44 molecule (IN blood group))
- RPLP1 (ribosomal protein lateral stalk subunit P1)
- RPS19 (ribosomal protein S19)
- RPS6 (ribosomal protein S6)
- RPL35A (ribosomal protein L35a)
- GPRC5A (G protein-coupled receptor class C group 5 member A)
- B2M (beta-2-microglobulin)
- RPLP2 (ribosomal protein lateral stalk subunit P2)
- RPL34 (ribosomal protein L34)
- HSP90AA1 (heat shock protein 90 alpha family class A member 1)
- CDCP1 (CUB domain containing protein 1)
- POTEF (POTE ankyrin domain family member F)
- GLCCI1 (glucocorticoid induced 1)
- PTMA (prothymosin alpha)
- RPL37A (ribosomal protein L37a)
- RPL31 (ribosomal protein L31)
- RPL23 (ribosomal protein L23)
- EIF1 (eukaryotic translation initiation factor 1)
- RPS13 (ribosomal protein S13)
- RPS8 (ribosomal protein S8)
- RPS21 (ribosomal protein S21)
- SMAD3 (SMAD family member 3)
- ANTXR2 (ANTXR cell adhesion molecule 2)
- RPLP0 (ribosomal protein lateral stalk subunit P0)
- RBMS3 (RNA binding motif single stranded interacting protein 3)
- RPL32 (ribosomal protein L32)
- SLC38A1 (solute carrier family 38 member 1)
- HSP90AB1 (heat shock protein 90 alpha family class B member 1)
- RPS23 (ribosomal protein S23)
- RPS24 (ribosomal protein S24)
- SERPINE1 (serpin family E member 1)
- HMGA1 (high mobility group AT-hook 1)
- EFNA5 (ephrin A5)
- RPS12 (ribosomal protein S12)
- RPL36 (ribosomal protein L36)
- RPL19 (ribosomal protein L19)
- ACTG1 (actin gamma 1)
- STC1 (stanniocalcin 1)
- IMMP2L (inner mitochondrial membrane peptidase subunit 2)
- RPL12 (ribosomal protein L12)
- CXCL8 (C-X-C motif chemokine ligand 8)
- MARCKS (myristoylated alanine rich protein kinase C substrate)
- ECE1 (endothelin converting enzyme 1)
- OSMR (oncostatin M receptor)
- PHLDA1 (pleckstrin homology like domain family A member 1)
- TPT1 (tumor protein, translationally-controlled 1)
- RPS29 (ribosomal protein S29)
- NRP1 (neuropilin 1)
- TFPI2 (tissue factor pathway inhibitor 2)
- ZBTB20 (zinc finger and BTB domain containing 20)
- RPS25 (ribosomal protein S25)
- RPL9 (ribosomal protein L9)
- RBM25 (RNA binding motif protein 25)
- RPL30 (ribosomal protein L30)
- FNBP1 (formin binding protein 1)
- PCBP2 (poly(rC) binding protein 2)
- ATP5MC2 (ATP synthase membrane subunit c locus 2)
- RPL7A (ribosomal protein L7a)
- RPL37 (ribosomal protein L37)
- RPS16 (ribosomal protein S16)
- COXFA4L3 (cytochrome c oxidase associated subunit FA4L3)
- RPL7 (ribosomal protein L7)
- RPS5 (ribosomal protein S5)
- RPL17-C18orf32 (RPL17-C18orf32 readthrough)
- PARP14 (poly(ADP-ribose) polymerase family member 14)
- EIF5B (eukaryotic translation initiation factor 5B)
- CALM1 (calmodulin 1)
- RPS11 (ribosomal protein S11)
- RPL11 (ribosomal protein L11)
- RPS17 (ribosomal protein S17)
- RPL5 (ribosomal protein L5)
- RPL28 (ribosomal protein L28)
- HLA-B (major histocompatibility complex, class I, B)
- VDAC1 (voltage dependent anion channel 1)
- CDH2 (cadherin 2)
- RPL35 (ribosomal protein L35)
- TIMP1 (TIMP metallopeptidase inhibitor 1)
- EGFR (epidermal growth factor receptor)
- CCT4 (chaperonin containing TCP1 subunit 4)
- PFN1 (profilin 1)
- LOC112694756 (uncharaterized LOC112694756)
- MAGI2 (membrane associated guanylate kinase, WW and PDZ domain containing 2)
- KIAA1217 (KIAA1217)
- HNRNPA1 (heterogeneous nuclear ribonucleoprotein A1)
- EIF2AK2 (eukaryotic translation initiation factor 2 alpha kinase 2)
- PTBP3 (polypyrimidine tract binding protein 3)
- TM4SF1 (transmembrane 4 L six family member 1)
- UQCRB (ubiquinol-cytochrome c reductase binding protein)
- RPL18 (ribosomal protein L18)
- HSPD1 (heat shock protein family D (Hsp60) member 1)
- PDIA3 (protein disulfide isomerase family A member 3)
- PABPC1 (poly(A) binding protein cytoplasmic 1)
- KTN1 (kinectin 1)
- PITPNC1 (phosphatidylinositol transfer protein cytoplasmic 1)
- RPL27A (ribosomal protein L27a)
